Organism: Homo sapiens
Source: Harmonizome dataset LINCS L1000 CMAP CRISPR Knockout Consensus Signatures
Set type: gene perturbation
Association: gene-gene associations by differential expression of gene A following perturbation of gene B
Measurement: gene expression by L1000 assay

Increased expression (249):
LTF SNAP25 IGFBP2 CXCL5 H1-0 LGR5 METRN CDC20 ZBTB18 NTS CXCL12 FIS1 ALDH2 CD1E QPCT STMN2 TNC BEX1 RTN1 GATM SORBS2 CSGALNACT1 ALDH3A1 ZIC1 CXCL1
TSPAN4 FASN FHL1 PRUNE2 NUSAP1 SLC5A6 OLFM4 SPRED2 ALCAM HOXC6 TMEM231 H1-10 EEF1A2 NEFM ADH1B IGFBP4 TBC1D16 REG3A GPM6A FAM171A1 RRAGA APMAP NMU CD200 CEP15
UCHL1 TGFBI FCER1A EHHADH HP SH3BP4 CD1C NME4 TUBB2A ENPP2 TGM2 HCRT TPM2 COPS7A BTF3P11 SMC1A AKAP12 SPRY2 AOX1 PTGDS ADAMTS1 TRIB2 SYBU NCAM1 RARRES1
LSM2 BLNK SORBS1 VSNL1 HMGCS1 RNASE6 DLGAP5 BMP4 CYP1B1 C14orf132 IGLL1 CLEC11A SLC4A4 CADPS2 PDLIM3 RUFY3 SMTN RUBCNL PLCB4 CRYM PRKCA NEK2 HMGA1 CHI3L1 BIRC5
ADISSP MCM5 ELAVL4 AP2M1 TUBB4B PGAP4 MMP3 NPY CAPNS1 SPA17 ASRGL1 TRIM28 REEP1 IDH2 ALDH1A1 REPIN1 CNN1 MNS1 ALDH1A2 QDPR SETBP1 RELN STEAP1 PSD3 SELL
DCXR HSD11B1 ATP1A3 POLR2I TPPP3 TIMP4 PCDH9 PHB2 EREG TPD52L1 RAPSN DACH1 PUF60 SNAP91 CORO1C CYB5A PLN UBE2S RPS4Y1 ITIH3 CYP2E1 APOD TUBB3 FOXM1 APEX1
LMNB1 MLF1 GBA1LP IRF8 BUB3 EMILIN1 CHRDL1 FXYD2 TSPAN8 HBB IMPDH2 HPCAL1 CD320 GRIA2 DGKZ ITGA7 APLP1 ROR1 AP2S1 NEO1 GPI YWHAH MAD1L1 CDT1 TAC1
MYB ATP6V0E2 CST3 DIPK1A GNAI1 RNFT2 CD1A F12 CLEC10A GPSM2 SNRNP70 MGP KDM1A RUVBL2 VARS1 CNN3 DCLK1 SNRPA FCER2 STAT3 PRR7 SLC3A1 TCF4 CBX6 SORD
RAMP1 PIMREG ZBBX FABP6 CUX2 GSTA4 DCK TPSAB1 FMO3 FA2H MYO5C POLD2 PEA15 COL6A2 CBX5 EDNRB DDAH1 CCDC81 COL18A1 NAPA SMAD2 PLA1A ATXN7L3B GABBR1 ENO2
FOXJ1 H2AX CHEK2 TFPI2 EIF5A HNRNPA0 RERE KIFC1 MMP7 RFC2 DHCR24 NPTX2 CEMIP CLGN PRRC2A ENTPD6 PRKCB CGREF1 LY6D MICU2 SH3BGRL3 MLXIPL NRN1 PNKP

Decreased expression (249):
MBOAT7, IFI27, STXBP2, CXCL10, ISG15, PLSCR3, MIR22HG, CCL5, SIK1, SAT1, COL5A2, CXCL14, FBXO11, COL4A5, GZMA, IFI44L, ATF3, GBP2, ISG20, IL32, AKAP8, FTH1, VAMP8, TUFT1, GBP1,
CD55, CXCL11, BTG3, MX2, ABCG1, MARCKS, BST2, RSAD2, SERPINA1, PRSS21, HERPUD1, CLEC2B, IFIT1, MAGEA3, KRT17, IKZF1, ELOB, TPD52, TFPI, ASS1, THBS1, C1QA, CDCA4, CASP10, KLF10,
OAS1, HOPX, FNDC3B, MYOF, ACKR3, MFAP2, GCH1, ENTPD1, LCP1, OASL, HS2ST1, ABCC1, PELI1, IER5, SAMSN1, FOXO1, IFIT3, TXNIP, AIM2, CXCL9, GPRC5A, CTSA, PDGFC, IGF2BP3, FN1,
XPO7, IFIT2, TMEM140, HEY1, CLIC5, DENND1B, TNFSF10, ALDH18A1, LY96, PDGFD, JUP, SMPDL3A, GZMK, CGA, NIBAN1, PODXL, CNIH4, SPATS2L, LGALS3BP, UQCR11, KRT14, HERC5, SAMD9, ITGAV, GNLY,
IFI44, TCIM, OAS2, FBN2, LYPLA1, IFI6, HIC2, SLC39A8, TENT5A, ID1, POSTN, PRDX4, TNFSF4, PLEKHM1, EFNA1, MX1, RAPGEF2, CTSC, OPTN, TNFRSF10B, PLAT, IFITM1, DDX60, DSG2, SLC31A2,
NKX2-1, C1QB, DHRS2, KCNJ15, EPCAM, ANXA1, CTSK, BTG2, DNAJC12, PTHLH, PPBP, SSR4, CDA, DYNLT1, IGF1R, DSC2, IL2RB, PRDX6, GIMAP4, PDLIM1, N4BP1, MS4A12, IL1RAP, DCHS1, NMRK1,
SLC35A3, SLC6A14, F2RL1, TNNT1, HLA-F, CDKN1A, CLEC2D, OSBPL2, INAVA, AKR1C3, SNAI2, EZR, SGK1, RGCC, ELF4, CAMK2N1, JCHAIN, ZNF512B, MMP11, ATP6V0E1, ANOS1, MALL, TAP1, AKR1C2, SLC39A14,
CXCL13, FBXL12, MAST4, BAMBI, CREM, LAMB3, SLC25A24, VNN1, KRT23, AKR1C1, TRIM22, DUSP6, RABGAP1L, ZG16, SH3GLB1, FZD1, CCDC6, LAPTM4B, SLAMF7, TACSTD2, ADGRG6, FXYD3, SLC30A1, COX5B, ARMCX3,
PCDH17, DOCK9, ABHD4, PGRMC2, TSPAN3, GALNT6, CEACAM6, PFDN4, MXRA5, GNG10, SP100, AOC1, E2F3, HECA, COG7, S100A11, COQ10B, RIGI, NPL, MT1F, CD3D, NAA60, FCGR2A, ADM, SCUBE2,
AMIGO2, GRP, BEX3, NGRN, RGS1, AQP1, CA4, GPR171, HLA-G, RTP4, IL15RA, ATP2B1, HMOX1, HOXD1, CCPG1, SLC35D1, KRT15, HK2, AVPI1, FEM1C, CEMIP2, SLC7A7, KCNMB4, ADAM9

Gene list: IFI30
interferon, gamma-inducible protein 30. The protein encoded by this gene is a lysosomal thiol reductase that at low pH can reduce protein disulfide bonds. The enzyme is expressed constitutively in antigen-presenting cells and induced by gamma-interferon in other cell types. This enzyme has an important role in MHC class II-restricted antigen processing. [provided by RefSeq, Jul 2008] (NCBI Entrez Gene Database, 10437)
Link: https://ncbi.nlm.nih.gov/gene/10437
